Gene list: CPC006 A375 24H-cyt997-1.0
Species: Homo sapiens
Database: Enrichr library LINCS L1000 Chem Pert
Set type: genes differentially expressed after treatment with a drug or compound
Resource: https://clue.io/

Up-regulated or higher (104):
- ABCF2 (ATP binding cassette subfamily F member 2)
- ACAA2 (acetyl-CoA acyltransferase 2)
- ADAMTS8 (ADAM metallopeptidase with thrombospondin type 1 motif 8)
- ADRA1A (adrenoceptor alpha 1A)
- AFF3 (ALF transcription elongation factor 3)
- AKR1B1 (aldo-keto reductase family 1 member B)
- ALDH3A1 (aldehyde dehydrogenase 3 family member A1)
- ALDH7A1 (aldehyde dehydrogenase 7 family member A1)
- ALG8 (ALG8 alpha-1,3-glucosyltransferase)
- AP2S1 (adaptor related protein complex 2 subunit sigma 1)
- APMAP (adipocyte plasma membrane associated protein)
- APOE (apolipoprotein E)
- APOOL (apolipoprotein O like)
- ARHGAP28 (Rho GTPase activating protein 28)
- ARHGAP35 (Rho GTPase activating protein 35)
- ARIH1 (ariadne RBR E3 ubiquitin protein ligase 1)
- ARSD (arylsulfatase D)
- ATP2A3 (ATPase sarcoplasmic/endoplasmic reticulum Ca2+ transporting 3)
- AURKA (aurora kinase A)
- BAIAP2 (BAR/IMD domain containing adaptor protein 2)
- BAP1 (BRCA1 associated deubiquitinase 1)
- BATF (basic leucine zipper ATF-like transcription factor)
- C11orf71 (chromosome 11 open reading frame 71)
- C6orf62 (chromosome 6 open reading frame 62)
- CACNG4 (calcium voltage-gated channel auxiliary subunit gamma 4)
- CACNG5 (calcium voltage-gated channel auxiliary subunit gamma 5)
- CAPN10 (calpain 10)
- CASQ1 (calsequestrin 1)
- CCDC59 (coiled-coil domain containing 59)
- CCND2 (cyclin D2)
- CD4 (CD4 molecule)
- CDC14A (cell division cycle 14A)
- CDC14B (cell division cycle 14B)
- CDC42BPA (CDC42 binding protein kinase alpha)
- CENPS (centromere protein S)
- CEP104 (centrosomal protein 104)
- CHD8 (chromodomain helicase DNA binding protein 8)
- CHMP1B (charged multivesicular body protein 1B)
- COPZ2 (coat protein complex I subunit zeta 2)
- CPNE6 (copine 6)
- CPOX (coproporphyrinogen oxidase)
- CYLD (CYLD lysine 63 deubiquitinase)
- CYP2A7 (cytochrome P450 family 2 subfamily A member 7)
- CYP51A1 (cytochrome P450 family 51 subfamily A member 1)
- DAP (death associated protein)
- DDB2 (damage specific DNA binding protein 2)
- DDX31 (DEAD-box helicase 31)
- DISC1 (DISC1 scaffold protein)
- DMWD (DM1 locus, WD repeat containing)
- DTNA (dystrobrevin alpha)
- DTNB (dystrobrevin beta)
- EDEM3 (ER degradation enhancing alpha-mannosidase like protein 3)
- EI24 (EI24 autophagy associated transmembrane protein)
- EPOR (erythropoietin receptor)
- EZH2 (enhancer of zeste 2 polycomb repressive complex 2 subunit)
- FANCC (FA complementation group C)
- FOXC2 (forkhead box C2)
- FOXO1 (forkhead box O1)
- GABARAPL1 (GABA type A receptor associated protein like 1)
- GOLGA1 (golgin A1)
- GPR22 (G protein-coupled receptor 22)
- GRM2 (glutamate metabotropic receptor 2)
- GSTM1 (glutathione S-transferase mu 1)
- H2BC4 (H2B clustered histone 4)
- HADHA (hydroxyacyl-CoA dehydrogenase trifunctional multienzyme complex subunit alpha)
- HAVCR1 (hepatitis A virus cellular receptor 1)
- HEMK1 (HemK methyltransferase 1, mitochondrial release factors N(5)-glutamine)
- HLA-DRA (major histocompatibility complex, class II, DR alpha)
- HNF4G (hepatocyte nuclear factor 4 gamma)
- HNRNPAB (heterogeneous nuclear ribonucleoprotein A/B)
- HOMER2 (homer scaffold protein 2)
- HTR3A (5-hydroxytryptamine receptor 3A)
- ICAM1 (intercellular adhesion molecule 1)
- INKA2 (inka box actin regulator 2)
- LMX1B (LIM homeobox transcription factor 1 beta)
- LOX (lysyl oxidase)
- MAP2K3 (mitogen-activated protein kinase kinase 3)
- MARS1 (methionyl-tRNA synthetase 1)
- MTERF3 (mitochondrial transcription termination factor 3)
- NPAS2 (neuronal PAS domain protein 2)
- NPC1 (NPC intracellular cholesterol transporter 1)
- NPR1 (natriuretic peptide receptor 1)
- ODR4 (odr-4 GPCR localization factor homolog)
- P4HA2 (prolyl 4-hydroxylase subunit alpha 2)
- PNLIPRP2 (pancreatic lipase related protein 2 (gene/pseudogene))
- PRCP (prolylcarboxypeptidase)
- PROM1 (prominin 1)
- PTK2B (protein tyrosine kinase 2 beta)
- QKI (QKI, KH domain containing RNA binding)
- SGF29 (SAGA complex associated factor 29)
- SLC14A2 (solute carrier family 14 member 2)
- SMNDC1 (survival motor neuron domain containing 1)
- ST8SIA2 (ST8 alpha-N-acetyl-neuraminide alpha-2,8-sialyltransferase 2)
- SZRD1 (SUZ RNA binding domain containing 1)
- TAF1A (TATA-box binding protein associated factor, RNA polymerase I subunit A)
- TBXA2R (thromboxane A2 receptor)
- TCERG1 (transcription elongation regulator 1)
- TGFB2 (transforming growth factor beta 2)
- TMEM106C (transmembrane protein 106C)
- TMEM156 (transmembrane protein 156)
- TMEM230 (transmembrane protein 230)
- UBE2C (ubiquitin conjugating enzyme E2 C)
- UBQLN2 (ubiquilin 2)
- UGCG (UDP-glucose ceramide glucosyltransferase)

Down-regulated or lower (122):
ACTB, ACTG1, ADAM23, ADH5, AICDA, AKAP9, AKR1C1, AMD1, ANAPC2, ANGPT2, ANK2, APPBP2, ARHGEF7, ARID1A, ATP2A3, ATP5MG, ATXN7L1, BBIP1, BCAR3, BLK, BNC1, BRCA2, BRIX1, C4BPA, CA14,
CABP1, CACYBP, CALM1, CALY, CAPRIN1, CCNI, CD247, CD69, CDC16, CDC42SE1, CDK10, CEACAM5, CELF3, CEP97, CES3, CHIC2, CIAO1, CLEC7A, CLIC4, CLN3, CNTFR, COL11A1, COL16A1, COL4A6, COL5A1,
COPS2, CYP1A1, DCK, DDR2, DENR, DLD, DPF2, DPM3, DUSP3, EBP, ECEL1, ECPAS, EGFR, FBXW4P1, FMO2, GART, GHR, GPATCH8, GTSE1, H2AC8, H2BC5, HAX1, HBB, HFE, HIF1A,
HOXB8, IFNA14, IFNA16, IFRD1, JAG1, KCNN2, KIAA0319L, LILRA6, LSR, MELK, MTA1, MYL9, NENF, NFIL3, NMT1, NPRL3, NRXN2, OXA1L, PEBP1, PHC1, POU4F2, POU4F3, PRKCI, PRR5, PSME2,
PUF60, RADX, RPL23AP7, SHB, SNHG20, STAMBP, TBC1D9, TDRD3, TM9SF3, TMEM97, TSPAN3, TWF2, USP6NL, WASF3, YME1L1, ZNF132, ZNF783, ZNF787, ZNF79, ZNHIT2, ZNHIT3, ZNHIT6
